sulfadimethoxine-4724
Homo sapiens, Harmonizome dataset CMAP Signatures of Differentially Expressed Genes for Small Molecules

Set type: small molecule perturbation
Association: gene-small molecule associations by differential expression of gene following small molecule perturbation
Measurement: gene expression by microarray

Increased expression (100):
- TCF3 (transcription factor 3)
- POFUT1 (protein O-fucosyltransferase 1)
- LOC644450
- YTHDC2 (YTH N6-methyladenosine RNA binding protein C2)
- MMP3 (matrix metallopeptidase 3)
- BTF3P11 (basic transcription factor 3 pseudogene 11)
- PBXIP1 (PBX homeobox interacting protein 1)
- TCP11L1 (t-complex 11 like 1)
- ZNF473 (zinc finger protein 473)
- ADM (adrenomedullin)
- SPRED2 (sprouty related EVH1 domain containing 2)
- KCNMA1 (potassium calcium-activated channel subfamily M alpha 1)
- STX7 (syntaxin 7)
- EPS8L1 (EPS8 signaling adaptor L1)
- IL5RA (interleukin 5 receptor subunit alpha)
- TUBA3C (tubulin alpha 3c)
- SREBF2 (sterol regulatory element binding transcription factor 2)
- ABHD6 (abhydrolase domain containing 6, acylglycerol lipase)
- SMG1 (SMG1 nonsense mediated mRNA decay associated PI3K related kinase)
- SH2B3 (SH2B adaptor protein 3)
- GID4 (GID complex subunit 4 homolog)
- GNE (glucosamine (UDP-N-acetyl)-2-epimerase/N-acetylmannosamine kinase)
- PHLDB1 (pleckstrin homology like domain family B member 1)
- ZC3H13 (zinc finger CCCH-type containing 13)
- SIRAL2 (SIR2 antiphage like 2)
- SLC12A4 (solute carrier family 12 member 4)
- PTP4A3 (protein tyrosine phosphatase 4A3)
- DST (dystonin)
- SPTLC2 (serine palmitoyltransferase long chain base subunit 2)
- TJAP1 (tight junction associated protein 1)
- H2BC4 (H2B clustered histone 4)
- S100A8 (S100 calcium binding protein A8)
- TMEM231 (transmembrane protein 231)
- H4C1 (H4 clustered histone 1)
- BCL2A1 (BCL2 related protein A1)
- AP2A2 (adaptor related protein complex 2 subunit alpha 2)
- ZNF350 (zinc finger protein 350)
- N4BP2L2 (NEDD4 binding protein 2 like 2)
- IGHMBP2 (immunoglobulin mu DNA binding protein 2)
- LPIN1 (lipin 1)
- PPARG (peroxisome proliferator activated receptor gamma)
- QSER1 (glutamine and serine rich 1)
- CACFD1 (calcium channel flower domain containing 1)
- ZNF652 (zinc finger protein 652)
- STOML1 (stomatin like 1)
- H4C4 (H4 clustered histone 4)
- JMJD6 (jumonji domain containing 6, arginine demethylase and lysine hydroxylase)
- BTG2 (BTG anti-proliferation factor 2)
- NBL1 (NBL1, DAN family BMP antagonist)
- TAPBP (TAP binding protein)
- CCT6B (chaperonin containing TCP1 subunit 6B)
- KLF2 (KLF transcription factor 2)
- ATP6V0A2 (ATPase H+ transporting V0 subunit a2)
- PRLR (prolactin receptor)
- SERPINA5 (serpin family A member 5)
- HCFC1 (host cell factor C1)
- CDC14A (cell division cycle 14A)
- SAP30 (Sin3A associated protein 30)
- IFI6 (interferon alpha inducible protein 6)
- CEACAM7 (CEA cell adhesion molecule 7)
- LZTS3 (leucine zipper tumor suppressor family member 3)
- PLEKHS1 (pleckstrin homology domain containing S1)
- GPATCH4 (G-patch domain containing 4 (gene/pseudogene))
- PPP1R14D (protein phosphatase 1 regulatory inhibitor subunit 14D)
- GBP2 (guanylate binding protein 2)
- TAOK2 (TAO kinase 2)
- QKI (QKI, KH domain containing RNA binding)
- ST3GAL2 (ST3 beta-galactoside alpha-2,3-sialyltransferase 2)
- HES2 (hes family bHLH transcription factor 2)
- RALGAPA1 (Ral GTPase activating protein catalytic subunit alpha 1)
- NUDT18 (nudix hydrolase 18)
- RNGTT (RNA guanylyltransferase and 5'-phosphatase)
- NME5 (NME/NM23 family member 5)
- CFLAR (CASP8 and FADD like apoptosis regulator)
- NMT1 (N-myristoyltransferase 1)
- PCDHA6 (protocadherin alpha 6)
- FH (fumarate hydratase)
- CACNA2D2 (calcium voltage-gated channel auxiliary subunit alpha2delta 2)
- TNFRSF25 (TNF receptor superfamily member 25)
- RPS2 (ribosomal protein S2)
- FAABTP (fatty acid amide binding transmembrane protein)
- ANGEL2 (angel homolog 2)
- AHCYL2 (adenosylhomocysteinase like 2)
- FRMD4A (FERM domain containing 4A)
- AKAP1 (A-kinase anchoring protein 1)
- KCNH2 (potassium voltage-gated channel subfamily H member 2)
- CDK13 (cyclin dependent kinase 13)
- CCDC186 (coiled-coil domain containing 186)
- PLCB1 (phospholipase C beta 1)
- ICOSLG (inducible T cell costimulator ligand)
- SAMD4A (sterile alpha motif domain containing 4A)
- COL14A1 (collagen type XIV alpha 1 chain)
- NT5DC3 (5'-nucleotidase domain containing 3)
- ARHGEF28 (Rho guanine nucleotide exchange factor 28)
- FGFR1 (fibroblast growth factor receptor 1)
- ING4 (inhibitor of growth family member 4)
- SLC23A2 (solute carrier family 23 member 2)
- AAK1 (AP2 associated kinase 1)
- SLC9A8 (solute carrier family 9 member A8)
- TDRKH (tudor and KH domain containing)

Decreased expression (96):
ABCC2, TAB1, MYOZ1, DRD1, UBTD1, FLJ21369, KRT14, CENPO, DHX35, KIF13A, KPNA5, MPP3, GPR27, KDM5C, H2BC17, PRKACG, EGFL7, DGCR5, DYSF, MBL1P, WDR91, KRT15, GSTA3, DSPP, HAMP,
LINC03124, IRF2BP1, NAG18, CBLIF, KRT31, TIGD6, SPRY2, TUBA3D, CLCN6, MUL1, GIT1, MRPL52, LTC4S, SMR3A, NNAT, ICOS, PLAT, FAM110B, SPRR2B, RGS20, SCN1B, CCDC69, CSGALNACT1, KCNN1, ERCC2,
SERGEF, TMEM158, RAB3D, IL12B, MYLK, NEUROD1, NPPB, CHST2, MEP1B, CDHR2, FGF6, ASPHD1, CSF1R, STEAP4, H2BC15, SEC14L2, GNG4, TMEM212, HIVEP3, SAA3P, NKX3-2, NPR3, STRN, ARHGDIB, CD79B,
HSPB6, RIN1, HOXA6, ZNF254, GPC3, GLRA1, ETV4, VLDLR, PRB3, RAB3IL1, TTLL1, TAOK1, NEUROD4, OPA3, RTL10, PPP1R2C, ZDHHC14, TDRD12, HPN, EYA3, NIPAL2
